Set: GSE125014 1 V 3 ENZALUTAMIDE HUMAN
Species: Homo sapiens
Database: Enrichr library RummaGEO DrugPerturbations 2025
Study: GSE125014
Set type: genes differentially expressed after treatment with a drug or compound
Resource: https://rummageo.com/

Up-regulated or higher (1619):
AAGAB, AARS1, AASDH, AASDHPPT, ABAT, ABCD3, ABCE1, ABHD10, ABHD18, ABHD3, ABITRAM, ABLIM1, ACADSB, ACD, ACIN1, ACP3, ACTR10, ACTRT3, ACVR2A, ACYP2, ADAM18, ADAM2, ADAM9, ADCK1, ADD1,
ADGRG6, ADI1, ADM, AFDN, AFF1, AFG1L, AGA, AGBL3, AGL, AGPAT3, AHI1, AIDA, AIMP1, AJUBA, AK3, AK9, AKAP7, AKIRIN1, AKTIP, ALDH6A1, ALDH9A1, ALG11, ALG14, ALG5, ALG6,
ALKBH8, AMACR, AMMECR1, AMN1, AMOTL1, ANAPC13, ANAPC4, ANAPC7, ANKEF1, ANKRD13A, ANKRD28, ANKRD44, ANKRD49, AP1G1, AP4B1, AP4S1, AP5Z1, APBA1, APBB2, APPBP2, APPL1, APPL2, AQR, ARB2A, ARG2,
ARHGAP12, ARHGAP18, ARHGAP21, ARHGAP29, ARHGAP32, ARHGAP42, ARHGAP5, ARHGEF38, ARID1B, ARID4B, ARL15, ARL6IP5, ARL8B, ARMCX5-GPRASP2, ARPC5L, ARRDC3, ARSD, ARTN, ARV1, ASAH1, ASAH2B, ASAP2, ASCC3, ASF1A, ASTE1,
ATAD2B, ATF5, ATG10, ATG14, ATG5, ATMIN, ATOSA, ATP1B1, ATP2B1, ATP2C1, ATP5IF1, ATP6V1A, ATP6V1H, ATP8B1, ATP9A, ATPAF1, ATXN2, ATXN2L, AUH, AUP1, AVEN, B3GALNT2, BABAM2, BAG5, BAZ2B,
BBIP1, BBS7, BCAS2, BCKDHB, BCL11B, BCL9, BCLAF1, BICD1, BIRC2, BLNK, BLOC1S2, BLOC1S6, BLZF1, BORCS7, BPNT1, BPTF, BRCC3, BRIP1, BROX, BTBD7, BTF3L4, BZW1, C11orf58, C13orf46, C17orf75,
C1GALT1, C1orf21, C1orf50, C1orf53, C1QTNF3, C21orf91, C2orf42, C2orf76, C3orf62, C5orf15, C5orf24, C6orf62, CAB39, CALM2, CAMK2N1, CAMSAP2, CAND1, CAPN7, CAPRIN1, CARD16, CARS1, CASC3, CASD1, CBFA2T2, CC2D1B,
CCAR1, CCDC110, CCDC112, CCDC149, CCDC171, CCDC43, CCDC47, CCDC66, CCDC82, CCDC92, CCDC93, CCN3, CCNC, CCNG1, CCNI, CCNJ, CCNL1, CCT6B, CCZ1B, CD164, CD200, CD209, CD274, CD2AP, CD46,
CD58, CD99L2, CDC16, CDC42EP3, CDC42SE2, CDC50A, CDKN2AIP, CDKN2B, CEBPG, CEMIP2, CENATAC, CENPV, CEP104, CERS2, CERT1, CETN2, CFAP263, CFAP298-TCP10L, CFAP36, CFAP410, CFAP73, CHAC1, CHD1L, CHD3, CHIC1,
CHMP4B, CHMP4C, CHRM3, CHURC1, CISD2, CITED2, CLCC1, CLCN3, CLCN5, CLDN8, CLIC4, CLK4, CLN5, CLSTN1, CLTC, CMAS, CMPK1, CMTR2, CMYA5, CNBD1, CNGA1, CNGB3, CNIH1, CNOT10, CNOT2,
COBLL1, COG3, COL5A2, COLEC11, COLGALT2, COMMD10, COMMD3-BMI1, COMMD8, COPB1, COPS4, COPS5, COX11, COX18, COX20, CPLANE1, CPNE3, CPPED1, CPQ, CPSF2, CPSF6, CPT1A, CPT2, CRBN, CREBL2, CREBZF,
CREM, CRISPLD2, CRNKL1, CRYZL1, CSDE1, CSMD1, CSTB, CTDSPL, CTR9, CTTNBP2NL, CUL2, CUL3, CUL4A, CWC15, CWF19L2, CWH43, CYP20A1, CYP2R1, CYP7A1, CYTH3, DCAF13, DCBLD2, DCTN4, DCUN1D5, DDAH1,
DDC, DDIT3, DDRGK1, DDX1, DDX3X, DDX3Y, DDX43, DDX5, DDX52, DDX55, DDX59, DECR1, DENND10, DENND11, DENND1A, DENND1B, DGKB, DGKH, DHRSX, DHX15, DHX29, DICER1, DIMT1, DIP2A, DIPK2B,
DIS3, DLGAP3, DMTF1, DNAAF3, DNAH14, DNAH5, DNAJA1, DNAJB4, DNAJC15, DNAJC16, DNAJC25, DNAJC3, DNAJC6, DNAJC7, DNASE2B, DNMBP, DNTTIP2, DOP1A, DPP8, DPY19L4, DRC9, DSC3, DSEL, DSTN, DTD2,
DTNA, DTNB, DUSP16, DUSP3, DYNC1LI1, DYNC1LI2, DYNC2LI1, DYNLT1, DYNLT3, DYRK1A, DZIP3, EAF1, EAPP, EBAG9, ECD, ECHDC1, ECPAS, EEF1E1, EFCAB14, EFCAB7, EFHC2, EFL1, EFNB2, EFR3B, EGFL7,
EGLN1, EIF1AY, EIF1B, EIF2AK1, EIF2AK2, EIF2B3, EIF2S2, EIF3B, EIF3C, EIF3J, EIF4G2, EIF5, ELAC1, ELAPOR1, ELMOD2, ELOA, ELOF1, EMC3, EMC7, EMG1, EML4, EML5, EML6, ENOX2, ENPP4,
ENPP5, ENTPD7, EPB41L5, EPC1, EPC2, EPCAM, EPHA6, EPHA7, EPRS1, EPS15, EPS8, ERBIN, ERCC3, ERCC4, ERLEC1, ERMAP, ERMARD, ERVK3-1, ESD, ESF1, ETF1, ETFBKMT, ETFDH, ETFRF1, ETV1,
EVI5, EXOC1, EXOC6, EXOG, EXOSC6, EXPH5, EXT1, F8, FA2H, FAIM, FAM120AOS, FAM13B, FAM151B, FAM162A, FAM169A, FAM193A, FAM217B, FAM47E-STBD1, FARP1, FASTKD5, FBXL17, FBXO11, FBXO22, FBXO42, FCF1,
FDX1, FEM1C, FEZ2, FHIP2A, FIG4, FILIP1, FKTN, FLVCR1, FMNL3, FMO5, FMR1, FNBP1, FNBP1L, FNDC3A, FNTA, FOCAD, FOLH1, FOSL2, FOXL2, FOXO3, FSAF1, FSD1L, FSIP1, FUCA1, FYRD1,
FZD6, G3BP1, GABPB1, GABPB2, GABRB3, GALNT1, GALNT3, GAR1, GARS1, GASK1B, GBE1, GCC2, GCG, GDAP2, GDI2, GGNBP2, GGPS1, GGTLC3, GHITM, GIGYF2, GIMAP6, GK, GKAP1, GLG1, GLMN,
GLP1R, GLRX2, GLYAT, GLYATL1, GNA13, GNA14, GNPDA1, GNPDA2, GNS, GOLGA1, GOLGA4, GOLGA8B, GOLPH3L, GORAB, GOSR1, GPHRB, GPN1, GPRIN1, GRIK1, GRIK5, GRSF1, GSPT2, GTF2B, GTF2H1, GTF2H5,
GTF2I, GTF2IRD2B, GTF3C6, GUCY1A1, GUF1, GULP1, GUSB, GZF1, H2AC6, H2BC21, H2BC26, H2BC4, HACD3, HDAC4, HDDC2, HDGFL3, HDHD2, HEATR5B, HEBP2, HECTD2, HEPN1, HEXB, HGD, HGSNAT, HIF1A,
HIVEP2, HMGN1, HMGN2, HMGN3, HNF1B, HNRNPH1, HNRNPH2, HNRNPH3, HNRNPU, HOMEZ, HS3ST1, HSD17B12, HSD17B4, HSPA13, HSPA9, HTATIP2, HUS1, IBTK, ICA1, ICE2, IFNAR1, IFRD1, IFT52, IFT74, IFT81,
IGIP, IL36G, IL6ST, ING3, INSIG2, INTS10, INTS12, INTS6, INTS6L, INTS8, IRAK4, IRX2, ITFG1, ITM2B, JAG1, JAK2, KAT14, KAT2B, KAT5, KAT6B, KCNH8, KCNJ2, KCNJ3, KCNN2, KCTD3,
KDELR2, KDM4A, KDM4C, KDM5D, KDM6A, KHDRBS3, KIAA0232, KIAA0319L, KIAA1586, KIF13A, KIF16B, KIF21A, KIF27, KIF5B, KIFAP3, KLF3, KLF8, KLHDC2, KLHL1, KLHL11, KLHL2, KLHL20, KMT5B, KPNA3, KPNA5,
KRABD4, KRABD5, KRCC1, KRTAP11-1, KTN1, KYAT3, LACTB, LACTB2, LAMP1, LAMP2, LAMTOR3, LAMTOR5, LANCL2, LARS1, LATS1, LCA5L, LDAH, LGALS8, LGR4, LIMA1, LLPH, LMBRD1, LMLN, LMX1B, LONRF1,
LONRF2, LPAR6, LRIF1, LRIG2, LRP11, LRRC1, LRRC31, LRRC43, LRRC8D, LRRFIP1, LRRN1, LTAP1, LTB4R, LTB4R2, LTN1, LTV1, LUZP2, LYRM1, LYRM2, LYSET, LYSMD3, LZIC, MACIR, MACO1, MACROH2A2,
MAF, MAGEA10, MAGEA4, MAGI3, MAL2, MAN2B2, MANEA, MAP1LC3B, MAP2K4, MAP3K7, MAP7, MAPK1IP1L, MAPK6, MAPRE2, MARCKS, MARK1, MARK3, MARVELD2, MASP2, MBNL2, MBOAT2, MCCC1, MCCC2, MCL1, MCM9,
MCTP1, MCTS1, MCU, MDM2, MEAF6, MED17, MED23, MED7, MESD, METAP1D, METAP2, METTL14, METTL17, METTL18, MFSD1, MFSD6, MFSD8, MIA3, MICOS10, MIGA1, MIMS2, MINDY3, MIOS, MIPOL1, MKNK1,
MLLT10, MLLT3, MMAB, MMADHC, MMP12, MMUT, MOCS2, MORC3, MORF4L2, MOSPD1, MPC1, MPG, MPZ, MRFAP1, MRFAP1L1, MRPL1, MRPL15, MRPL33, MRPL39, MRPL50, MRPS18C, MRPS35, MSANTD3, MSH3, MSH6,
MSRA, MT1G, MTARC1, MTERF1, MTG1, MTHFD1L, MTHFD2, MTHFD2L, MTIF2, MTMR2, MTO1, MTREX, MTRR, MXD1, MYH10, MYLK4, MYNN, MYO1D, MYRIP, MYSM1, N4BP2, NAA20, NAA30, NAA35, NAALADL2,
NACA, NAP1L5, NAPEPLD, NARS1, NBPF11, NBPF12, NCAM2, NCKAP1, NCOA2, NCOA5, NCOA7, NCSTN, NDUFAF4, NDUFAF6, NDUFS1, NECAP1, NEK1, NEK11, NEMF, NETO1, NEXMIF, NEXN, NFAT5, NFIL3, NFU1,
NFXL1, NGLY1, NHLRC1, NHLRC3, NIFK, NIPAL1, NIPAL2, NIPSNAP2, NIPSNAP3A, NLGN4Y, NME5, NME6, NME7, NOL9, NOTCH2NLC, NPEPPS, NPNT, NR3C1, NRAS, NRDC, NREP, NRF1, NRG3, NRIP1, NRP1,
NSA2, NSF, NSRP1, NT5C2, NT5DC1, NTNG2, NTS, NUDT6, NUDT9, NUPR1, NWD1, NXF1, OCIAD1, OCLN, OGA, OLA1, OMA1, OPRK1, OR10K1, OR2AT4, OR51E2, OR5AS1, ORC3, ORC4, ORMDL1,
OSBPL1A, OSBPL9, OSGEP, OSTM1, OTUD3, OTUD7B, OXCT1, P3H2, PABPC5, PAFAH1B1, PAIP1, PALS1, PARD3B, PARVG, PBLD, PBRM1, PBX3, PCBP2, PCBP3, PCDH11X, PCDH11Y, PCDHB11, PCDHB5, PCF11, PCNX4,
PCYOX1, PCYT1A, PDCD2, PDCD4, PDE10A, PDE3B, PDS5A, PEG3, PERP, PEX13, PEX3, PEX7, PGBD2, PGM2, PGRMC2, PHACTR2, PHF10, PHF12, PHF14, PHF20L1, PHLPP2, PIGG, PIGM, PIGN, PIGP,
PIGU, PIGX, PIGY, PIK3R1, PIK3R3, PIP4K2C, PITRM1, PKIB, PKMYT1, PKN2, PKNOX1, PLCB4, PLG, PLGRKT, PLK2, PLPP5, PLRG1, PLXDC2, PMEL, PMS2, PNN, PNRC2, POLI, POLR1F, POLR2G,
POLR3B, POLR3C, PPA2, PPCS, PPFIA2, PPIL3, PPIL4, PPIL6, PPIP5K2, PPM1H, PPP1CB, PPP1R12A, PPP1R15B, PPP1R21, PPP1R3D, PPP1R9A, PPP2R1B, PPP2R2A, PPP4R3B, PRAC1, PREPL, PRKACB, PRKAR1A, PRKAR1B, PRKAR2A,
PRKD1, PRKD2, PRKG2, PRMT3, PRNP, PRP4K, PRPF3, PRPF38B, PRPF39, PRRT1B, PRXL2C, PSAT1, PSMA1, PSMA4, PSMC6, PSMD10, PSMD12, PSMD8, PSPH, PTEN, PTER, PTP4A2, PTPN2, PTPN21, PTPN4,
PTPRG, PTPRK, PTPRR, PTS, PURA, PUS10, PYROXD1, PYURF, QRSL1, QTMAN, QTRT2, R3HDM2, RAB11FIP2, RAB14, RAB22A, RAB2A, RAB33B, RAB39B, RAB3GAP2, RAB4A, RAB5A, RAB6A, RAB6D, RABEP1, RABGAP1L,
RABGGTB, RAD17, RAD50, RAD52, RALA, RALB, RANBP3L, RAP1A, RAP1GDS1, RARS2, RASEF, RBAK-RBAKDN, RBBP6, RBBP8, RBM22, RBM25, RBM26, RBM28, RBM3, RBM34, RBM39, RBM41, RBM45, RBM47, RBM48,
RBM5, RCBTB2, RCHY1, RCOR3, RDH10, RDH11, REEP1, REEP5, RELCH, RELN, RERE, REV3L, RGS16, RGS2, RIMKLA, RIMS1, RIMS4, RIOK3, RIPK1, RIPOR2, RLN1, RLN2, RMDN1, RMND1, RMND5A,
RNASEH1, RNF103, RNF103-CHMP3, RNF115, RNF130, RNF141, RNF144B, RNF145, RNF146, RNF19A, RNF20, RNF34, RNF6, RNGTT, RO60, ROCK2, RPAP2, RPF2, RPGRIP1L, RPL17-C18orf32, RPRD2, RPS27L, RPS3A, RPS4Y1, RRAGB,
RRAGC, RRAGD, RRP15, RSPH1, RSPH3, RTCA, RTN1, RUFY1, RWDD1, RWDD2A, RWDD3, RXYLT1, SAFB2, SAMD13, SAMD15, SANBR, SAT2, SBDS, SC5D, SCAF4, SCAF8, SCARB2, SCCPDH, SCFD1, SCFD2,
SCRN3, SCYL2, SDAD1, SEC11C, SEC22B, SEC23B, SEC31A, SEC63, SELENBP1, SELENOF, SELENOS, SEMA6A, SENP6, SEPTIN11, SERAC1, SERINC1, SERINC3, SERPINB8, SESN1, SESN2, SET, SETD7, SETDB1, SETDB2, SETMAR,
SF1, SF3B1, SFMBT1, SFPQ, SGK3, SGMS1, SH3BGRL2, SH3D19, SH3RF1, SHOC2, SHPRH, SHTN1, SIAH1, SIRT1, SKAP2, SKIC3, SKIDA1, SKP1, SLAIN1, SLC12A2, SLC16A6, SLC16A7, SLC17A5, SLC19A2, SLC1A4,
SLC20A1, SLC20A2, SLC22A10, SLC22A2, SLC22A3, SLC23A1, SLC25A14, SLC25A16, SLC25A17, SLC25A21, SLC25A30, SLC25A46, SLC30A10, SLC30A9, SLC31A1, SLC35A1, SLC35A5, SLC35B3, SLC35E3, SLC35F5, SLC35F6, SLC38A11, SLC38A2, SLC38A9, SLC39A6,
SLC3A2, SLC41A2, SLC4A1AP, SLC66A1, SLC7A11, SLITRK3, SLTM, SLX4IP, SMAD1, SMAD9, SMAP1, SMARCAD1, SMARCE1, SMC5, SMIM10L1, SMN2, SMPDL3A, SNAP23, SNRK, SNRPB2, SNX10, SNX13, SNX14, SNX2, SNX25,
SNX3, SNX30, SNX9, SOAT1, SON, SORBS2, SORT1, SOS1, SOS2, SP8, SPA17, SPAG1, SPAST, SPATA17, SPATS2, SPCS1, SPON2, SPOPL, SPRING1, SPTAN1, SPTLC3, SRD5A3, SREK1, SRFBP1, SRP14,
SRP19, SRP54, SRP72, SRPRA, SRRM1, SRSF2, SRSF6, SRSF8, SS18, SSBP2, SSU72L4, ST13, ST7L, STAMBPL1, STC2, STIM2, STMP1, STOX1, STPG1, STRADB, STRBP, STRN, STS, STX19, STXBP3,
STXBP4, STXBP5, SUCLA2, SUCO, SUMF1, SUMO2, SUPT6H, SUSD6, SV2C, SVIP, SYCP2, SYF2, SYNC, SYNRG, TAB3, TADA2B, TAF13, TAF1B, TAF7, TAF9, TAF9B, TANK, TAPT1, TARS1, TARS3,
TATDN2, TATDN3, TBC1D23, TBC1D4, TBCE, TBP, TBXAS1, TCAIM, TCEAL4, TCEAL8, TCEANC, TCFL5, TCTN1, TDP2, TDRD3, TENM2, TET2, TFAM, TFAP2A, TGFA, THAP12, THAP2, THAP6, THAP9, THBS1,
THEM4, THNSL1, THOC1, THRB, TIAL1, TIGD2, TIGD6, TIPRL, TIRAP, TLK2, TLL1, TM2D2, TM9SF2, TM9SF3, TMCO1, TMEFF2, TMEM106B, TMEM126A, TMEM126B, TMEM131, TMEM140, TMEM144, TMEM170A, TMEM175, TMEM18,
TMEM181, TMEM192, TMEM242, TMEM248, TMEM254, TMEM260, TMEM267, TMEM38B, TMEM45B, TMEM59, TMF1, TMPRSS4, TMSB4X, TMX4, TNFSF4, TNRC6C, TOR1AIP1, TOX4, TP53RK, TPM1, TPMT, TPP2, TPT1, TRA2A, TRAF6,
TRAPPC11, TRAPPC13, TRAPPC6B, TRIB1, TRIB3, TRIM52, TRIP11, TRMO, TRMT6, TRPM7, TSC1, TSEN15, TSGA10, TSLIG1, TSNAX, TSPYL1, TSTD2, TTC1, TTC12, TTC21B, TTC3, TTC8, TTC9, TUBE1, TULP4,
TUSC1, TUT4, TUT7, TWF1, TXK, TXLNA, TXNDC9, TXNL1, TYW1, UAP1L1, UBA3, UBA5, UBE2A, UBE2D3, UBE2D4, UBE2E3, UBE2J1, UBLCP1, UBP1, UBR3, UBTD2, UBTF, UBXN10, UBXN8, UCHL3,
UEVLD, UFC1, UFL1, UFSP2, UGGT2, UGP2, UGT1A10, UGT2B15, UGT2B4, ULBP1, ULK2, UMAD1, UNC50, UNC5C, UPF2, UPF3A, UQCRB, USO1, USP14, USP15, USP21, USP25, USP3, USP47, USP48,
USP9Y, UTRN, UTY, VAMP3, VAMP7, VBP1, VEZT, VPS26A, VPS33A, VPS36, VPS41, VPS4B, VPS52, VPS53, VRK2, VSIG2, VTA1, VWA8, WARS2, WASHC2A, WASHC2C, WASHC4, WASHC5, WDFY3, WDR31,
WLS, WSB1, WSB2, WTAP, WWC3, WWP2, XBP1, XPA, XPNPEP3, YAE1, YAP1, YARS1, YBX1, YIPF5, YME1L1, YTHDC1, YWHAB, ZBED11, ZBED3, ZBED5, ZBED8L, ZBTB21, ZBTB24, ZBTB26, ZBTB34,
ZBTB35, ZBTB40, ZBTB43, ZC3H14, ZCCHC3, ZCWPW1, ZDHHC11, ZDHHC2, ZDHHC21, ZDHHC6, ZFAND5, ZFP37, ZFP69B, ZFP82, ZFR, ZFY, ZFYVE9, ZKSCAN3, ZMPSTE24, ZMYM4, ZMYM5, ZMYM6, ZMYND11, ZNF112, ZNF12,
ZNF132, ZNF140, ZNF141, ZNF160, ZNF180, ZNF181, ZNF189, ZNF195, ZNF200, ZNF207, ZNF211, ZNF224, ZNF225, ZNF229, ZNF234, ZNF25, ZNF251, ZNF253, ZNF260, ZNF268, ZNF28, ZNF280D, ZNF292, ZNF30, ZNF300,
ZNF320, ZNF326, ZNF329, ZNF331, ZNF333, ZNF334, ZNF33A, ZNF345, ZNF347, ZNF354A, ZNF382, ZNF397, ZNF415, ZNF418, ZNF419, ZNF420, ZNF429, ZNF436, ZNF44, ZNF441, ZNF442, ZNF45, ZNF461, ZNF470, ZNF480,
ZNF491, ZNF493, ZNF518B, ZNF528, ZNF529, ZNF548, ZNF552, ZNF555, ZNF557, ZNF566, ZNF568, ZNF569, ZNF570, ZNF571, ZNF583, ZNF585B, ZNF586, ZNF592, ZNF596, ZNF605, ZNF606, ZNF607, ZNF610, ZNF611, ZNF614,
ZNF616, ZNF625, ZNF627, ZNF638, ZNF644, ZNF664, ZNF665, ZNF671, ZNF674, ZNF677, ZNF680, ZNF701, ZNF708, ZNF717, ZNF721, ZNF75A, ZNF761, ZNF766, ZNF770, ZNF772, ZNF773, ZNF776, ZNF778, ZNF782, ZNF789,
ZNF790, ZNF793, ZNF81, ZNF814, ZNF836, ZNF84, ZNF844, ZNF845, ZNF888, ZNF91, ZNG1A, ZPLD1, ZSCAN12, ZSCAN26, ZSCAN30, ZSCAN9, ZSWIM5, ZUP1, ZZZ3

Down-regulated or lower (1029):
PHF13, RCN3, PIM3, EPB41L2, KCNJ11, KLF7, TCF7L2, FSD1, CORO2A, CDKN2A, ANKRD29, ISYNA1, TAFA2, EPN2, GBA3, SPATA13, C1QL4, GPR156, ENDOD1, SPSB1, IGF2BP3, CHRNA2, ST3GAL1, DNAJB6, MOB1A,
HCFC1R1, HTR5A, AGRN, SLC41A1, RELL2, ZNF728, PPP4R4, ZC3HC1, LOC102724023, NCBP2AS2, PHF11, GSN, TNFAIP2, EFNA2, GGT1, SECTM1, CFB, COL3A1, CYFIP1, ZNFX1, S100A4, DOK6, FZD4, LGI2, CNTN5,
B4GAT1, LIN7A, LY6E, RHBDF2, PI4KA, ELL2, PALLD, ST8SIA4, BSPRY, SBK1, DFFA, PDIA5, FGFR3, TBC1D1, RAG1, CRABP2, TNS1, PRR20G, CRYBG2, METTL27, IGFBP5, VDR, TUBB6, NFKBIA, VIM,
BCORL1, DPM2, NDST1, C14orf180, POLR3K, RFLNB, UCK2, CORO1A, WNK2, LRFN3, IKBKE, HRH2, IL27RA, GHDC, NFASC, SEMA3F, LARGE2, SLC16A2, CHST11, RHOBTB1, TPRA1, WNT7B, CANT1, PLXND1, KCNN1,
OR3A1, MAGEL2, KREMEN2, FHOD1, ZNF584, GPNMB, NOTCH3, KLKB1, NFATC1, LPL, LRRN2, EEF1AKMT4, NFKB1, ANKRD9, MISP, NT5C1A, DOC2B, ATOSB, ZNF324B, GMPR, MSI1, PIK3R5, MTIF3, FAM171A2, HLA-DPA1,
KCTD17, LTBP3, SMAGP, CNN2, GALC, KCNS3, SMIM10L2B, ITGA5, EPHB3, ADGRB2, STON1, OSBPL2, PIANP, ADRB2, NLE1, SLC16A3, POLR1D, NPM3, ZCCHC24, CRIP2, TSHZ2, TRIM31, TUBA3E, RNF157, TCERG1L,
IRF1, HLA-DRB3, CDC42EP1, HES6, TAC4, NCEH1, GNPTAB, ITGA2B, BCL9L, FOXO4, CISH, PRR5, GPR153, RPS6KA5, ZNF722, CLEC16A, GPC3, SLC35G1, PITPNC1, NKAIN3, PRAME, CAMKK2, TTYH2, CYP2J2, SSBP4,
TBC1D2B, SMIM45, RARG, ALKBH4, SEMA6B, RAI14, CXXC4, VCY1B, PMEL, CARD10, ABCC4, DAB2IP, GPR37, LDLRAD3, HMGA1, BTG1, ALDH1L2, CT45A1, BDH2, KCNK1, PER1, CLMB, TMPRSS13, TMEM177, FAM131C,
NFKB2, QARS1, LAPTM4B, FUCA2, ADCY7, KRT19, HES2, RTN2, TMEM243, IFITM1, TRNP1, SLC4A4, RPL21, MYCL, NPR1, GIT1, THSD7B, MPST, SH3PXD2B, TSKU, TJP3, BMF, METTL22, NKD1, BRSK2,
NME2, GNG4, HEPH, VCX2, PHF8, TPM4, XKR9, PLEKHG3, FMNL2, REEP2, DENND5A, GRIN2C, CA8, SREBF1, POLR1E, DUSP4, LGALS1, KAZALD1, SLC44A4, FN1, CNOT12, HBQ1, CALU, DIPK1A, KCNA1,
RASSF3, ERO1A, GNAI1, TYRO3, KANK3, RGL3, RPUSD2, ARAP3, RELB, AZGP1, CABIN1, NEIL2, SLCO3A1, STAT3, ADGRL2, PARD6G, MLEC, TMEM255B, SYT13, HOXA3, MBOAT1, ATP2A3, MRC2, PLA2G4A, TMEM69,
LRG1, MGAT5, SHROOM3, ARHGEF26, FBLN2, LGALS3BP, NUDT4, OR1R1, PHLDA1, TNNT1, FCHO1, SYNPO, VASH1, MYZAP, PDGFC, STX2, COL5A1, APBB1, CDKN1C, SDCBP2, GADD45B, PDK2, RAB11FIP1, DENND2D, IRF5,
SLC2A4, MRPL57, ADGRA2, AKAP1, MDFI, OAT, ZNF676, EFHD2, GALNT14, HLA-DRA, MTCL1, CBX2, KCNH8, THAP11, ERFE, LFNG, HSPB8, NFKBIE, XG, SYT7, SH3BP1, PRSS23, ATOH7, ASTN2, GAD1,
TMEM37, ST6GALNAC1, VCX, PYGL, PCDH18, PFKP, HYLS1, MYMX, ALDH18A1, DDIT4L, TUB, LIMCH1, TRIM14, CCL2, TMPRSS11E, HLA-C, ZNF727, CACNA1S, EEF1G, FAM3D, MFGE8, ELOVL2, ASB13, TTC6, FKBP14,
CHST14, LAMB3, DUSP2, CCNE1, AADAT, MSRB1, TIPE1, TEAD4, TSPAN1, SAMD14, GALNT17, BAK1, QPRT, PDLIM1, CDON, PGLYRP2, DAAM2, RAB11FIP4, P2RY2, ADGRE1, TRIP10, CELSR1, SMPD3, RET, PPP1R18,
WNT8B, ALOX15, JAM3, TTPA, FRY, GRHL2, TIMP2, PML, TP53I11, MUC3B, XPO6, MYO9B, NRXN2, SACS, ZMIZ1, ZNRF3, ZBTB16, PLCH1, NOD2, AQP3, NDRG4, RTN4RL2, MANF, SLC5A1, BCL6,
PRRC2B, PLCD1, FJX1, USP35, LRP12, NIPSNAP1, FZD7, MLKL, UST, HTRA1, SORD, EPOP, GSTA2, EGLN3, NOVA1, RAB31, TUBA3D, MRPS18A, SEMA6C, ATP8B2, B4GALT2, CDR2L, DOC2A, CD8A, TRIM2,
MSN, SLC7A5, COQ8A, TSPAN9, FGD1, UBE2H, EIF3L, TENT5C, ISOC2, BICD2, ICAM5, TMEM216, SLC38A3, DEPP1, HSPB1, OTULINL, MGLL, PRKCSH, NHLRC4, PDK3, SPTBN5, GSTA1, AGFG2, CDK6, RGS10,
ACOT8, MYRF, SLC51A, UGT8, MYO10, CELSR3, TRPV3, GNAL, ELF3, HSD17B11, RHOV, MMP15, ALDH1L1, IFI44, CCL20, PSCA, FAR2, MICAL2, GPR137B, KCNMA1, STAT5A, BEX5, GNAZ, PTGES, GCNT1,
PDZD7, DCHS1, MAPK13, KLK4, RCCD1, LAMC3, ZBTB12, NATD1, TFEB, SHROOM2, PLEKHF1, ANKDD1A, SIPA1L2, MIPEP, CBLN2, VILL, RPS20, NTHL1, COLGALT1, NLRP2, PROSER2, KLRG2, HTR3A, TGFBR3, ESYT3,
KIAA0040, PTGFR, CNTN3, RAB3B, GUCY1B1, NMRAL1, NOA1, METTL2B, DTX4, ERMP1, LRP8, CCDC169-SOHLH2, SNPH, ASB6, ZNF703, SNAI1, HES7, RPS3, CKMT1A, DIPK1C, IFIT1, BMP8B, NUDT8, BRINP1, HMGCS2,
PNMA2, NR4A1, HPS6, RAP2B, ADAMTS1, MAPK4, FUOM, SACK1F, QRICH2, SLC35G6, JCAD, PLD2, ERVMER34-1, LTBP1, PMEPA1, CNNM1, PLXNB2, MXRA7, BAG3, UNC5A, PLEK2, THRA, IMPDH1, LYPD3, FAM53B,
POLGARF, SPHK1, BID, EEFSEC, AFF3, AGAP3, RGS14, SCRN1, BDKRB1, RHOF, ADCK2, BLMH, DNAJC22, LAMA5, ADAMTS3, TMTC1, MMS19, ACOT2, CLDN4, CAMK2G, RERG, CYP2S1, SIRPA, SDF2L1, GSTO1,
LRCOL1, TCEA3, ZNF212, PDZK1IP1, PACSIN1, HSH2D, ATP12A, PCDH9, GPRC5B, BAZ2A, CD163L1, SFTPA2, CEACAM19, PLEC, CHRFAM7A, PFKFB4, ITGB7, RBPMS2, NPAS1, SP6, BOLA1, AGAP2, S100A14, ITPRIPL2, GSTM3,
KCNK5, SPAM1, LHX6, LY6D, ADAMTS7, C16orf86, SLC6A12, NKX3-1, GJB2, HOXA13, WNT5A, FXR1, KDM2B, ALG12, SOD3, ABCC1, SYT12, WNT6, FOXO6, HLA-A, CTSC, CELF4, PLA2G4D, RBFOX2, IFITM3,
TMT1A, RBM43, JPH3, KLHL25, ZNF385B, TNS2, NDUFAF3, EHF, MT3, CLEC7A, PDHX, TMEM164, PLEKHG2, RGMA, LPCAT4, SRRM3, PAQR7, SVEP1, VPS37D, ATG9A, SMTNL1, TMPRSS2, CRTAP, PNKD, PTGES2,
KIAA0930, GRAMD2A, STK26, TNIP1, HSPH1, JADE2, PI3, RTN4RL1, APOBEC3C, H1-0, CCDC71L, CDPF1, ICOSLG, NEURL1, LAMB1, PRRC2A, ESPN, MAGEF1, SPRY2, MRPS24, POF1B, PAGE1, CCDC85B, GNB4, IL22RA1,
PM20D1, CRISP3, ANO6, TRAF5, EPDR1, ECE1, TCF20, PRMT2IP, TEX19, MIURF, ASPH, PDLIM3, VSIG10L, STOM, SCAP, UPF1, TEAD3, EFEMP1, KLF4, DGKZ, VGF, IGF1, BIRC3, BMP7, TBX10,
NDRG1, PLEKHA6, BORCS6, PPP1R9B, BNIP3, KIAA1549, SLC30A3, PLLP, POLRMT, C14orf132, ELOVL7, LHX9, ELF5, F2R, IL6R, SERPINE2, CBX7, RAB6B, CTBP2, USH1G, TNFRSF19, NES, GGACT, MMP7, TMUB1,
WT1, SLC4A2, SCUBE3, CIB2, IFI6, EGFR, AFAP1L2, FZD2, FAM110A, HS6ST1, TRDN, ANXA6, AP1M1, CTNND1, ALDOC, APOL3, BST2, SNX11, UXS1, GEMIN4, SAGE1, PAQR5, ARHGEF7, IQGAP2, CCNB1IP1,
KCNAB2, SYT17, NDUFB7, GBP2, GPRIN2, PROCR, TMSB10, SCARF2, PTGS1, COL9A3, MEGF6, CECR2, NCKIPSD, ABHD2, PCYOX1L, KIRREL1, ASIC1, ANKRD27, KCNK6, MED12L, SLC45A3, TNRC18, TSPAN18, NNT, KYAT1,
QSOX2, RPSA, TAMM41, NALF2, RNASEH2A, ITPRID2, CT45A10, SULT2B1, EFNA5, CNTNAP4, CMIP, HOXC8, PGF, GDF11, STING1, IGF2, MYORG, CHST3, IFITM2, NLGN1, CACNB3, USP2, CDK18, FOXRED2, MDK,
TMCC2, CARMIL2, TMEM201, ST6GAL1, FSCN1, ARHGEF19, QNG1, LITAF, HLA-B, OAS1, TSPAN15, UBD, UAP1, JPH1, BEAN1, CPNE2, NR2F1, SH3PXD2A, LTB, OTUB2, MYO1E, CKMT1B, OAF, GLUL, IGSF9B,
CASTOR1, TACSTD2, PLXNA1, CSNK1E, CES3, KLK8, HSPG2, CXCL8, SLC25A23, DZIP1, TRIM43, PPM1J, ACSS1, SPIRE2, HILPDA, CLIP2, UBE2O, HS3ST3B1, PRKD2, EIF3D, PDIA4, PRSS12, RAP1GAP2, SYDE1, BOK,
STEAP3, VWA1, PCDH1, LDOC1, IGFBP2, PODXL, GNAI2, ZNF257, HLA-E, DEGS2, DLX1, LONRF3, TNFRSF18, SAA2, TMEM108, PDGFRB, MTSS2, SPDEF, DEGS1, TNFSF10, EPN3, C2orf72, GGH, BTG2, CAPN13,
HPCAL4, FKBP1A, PTH1R, TMCC3, ALDH1B1, EPHA3, ANTKMT, NAV1, ZNF532, NOTCH1, CMBL, CRYBG1, ITGA2, DUSP9, NLGN2, GPC4, SASH1, SLC13A3, PIGR, MEST, DNAAF3, YDJC, ATP10A, GLIS2, ARRB1,
PALM, CBR1, RYK, FXYD5, ALDH3B2, CYP1A1, PEAK1, INAVA, SDC1, GLT1D1, TFR2, LBHD1, GGT6, ENTREP3, CAPN15, CCDC59, SMYD2, TMEM141, NPY1R, ACSF2, SBF1, FLNA, IL32, PLIN3, ENTPD2,
ENTHD1, RASSF2, UBE2L6, PSMB9, HOMER2, MYC, CHPT1, BCL3, USB1, NCOA3, ZNF208, SLC35E4, NLGN4X, SCD5, NOVA2, PAX1, SCARA3, KLF13, DISC1, EPHA2, ATP6V0A4, SIX1, EVX1, ADAM23, GPR176,
MAGEA1, ITM2C, TSPAN33, IRF2BP2, FGD3, POLD4, ENHO, TMEM102, ARHGEF18, SCN4B, TMEM120B, HSP90B1, PEX26, KLK2, DENND3, TMPRSS4, PRR29, LDAF1, RHOB, SLC37A3, PDE4A, ETNK2, ITGB4, APLP1, MLF1,
VANGL2, ICAM1, SMOX, SLPI, PLPP1, PRDM13, TRIM54, PDE1A, KREMEN1, PLCD3, DRAM1, ILDR1, PPIC, TRIM6-TRIM34, COX7B2, SUSD2, QPCTL, PTGS2, KCNQ1, MYBPC1, HRNR, LNX1, AKNA, RPP25, LRRC73,
RUNX2, YPEL1, CLDN23, TNF, CARD19, HOXA11, BCAT1, PPARGC1B, DMKN, ACADL, FBLN1, TICAM1, BCKDK, BCOR, PLA2G7, RASL11A, SLC35B2, ST14, TRERF1, HIVEP3, RASD2, WNT10B, SOX13, KDELR3, DPP4,
SEMA3G, TCEAL2, SERTAD2, NOX5
